Set: LPAR3 knockdown 96h PC3
Species: Homo sapiens
Database: Enrichr library L1000 Kinase and GPCR Perturbations
Set type: genes differentially expressed after knockdown, knockout, mutation or overexpression of the named gene
Resource: https://clue.io/

Up-regulated or higher (300):
TERF1, ITIH2, ZBTB17, TRIM5, DNAAF11, EXTL1, PHC2, CRB1, SPMAP2, LOC730227, HTR1E, ENTPD3, KIF17, BPY2, TSSK2, POLG, PDE6A, LCOR, SPIDR, KATNIP, RAB23, RGSL1, VWA7, GNRH2, DMP1,
CRYBB1, LOC100131532, CCNG1, PCDH11Y, VPS35, TEX13A, CADM3, PKN2, ILK, PRM1, LAPTM4A, EPN1, ANKRD46, KCTD15, GMPPA, ADAM11, PRDM16, DUX4L8, ERICH1, RECQL, BBX, CCDC40, MAP2K7, CLCA1, FRMD1,
SNRPB2, HNRNPUL2, ZFR2, NOVA2, CBARP, KIR2DL4, PSMB4, SERPINA1, SCAPER, ADAM2, ABCA4, GPR31, RUNX2, PITX2, SPDEF, COQ8B, ALOX12B, CSNK1A1, GPR39, GPR173, GUCY1A2, SLC6A9, CHEK1, NECTIN1, KCNQ2,
YIPF6, CACNA1I, OR1G1, ADTRP, TRPC7, SRPX2, DCLK2, ZNF224, SIK3, USP46, ST6GALNAC2, HEMK1, MTTP, AAMP, ADRB1, MAST1, PLA2G2F, RFX1, TRIO, RARA, SPP1, EPN2, NPFF, KCNJ9, SGSM2,
ZNF446, CAPN5, FBXL18, GFRA2, NFKB2, GCK, PDX1, C5orf15, SIGLEC6, GAL, RAI1, NFATC4, FLJ11292, ARVCF, SIX6, DEGS1, SAMD4B, SLC16A8, G3BP1, COL10A1, APBA3, GBX2, CNOT4, CTTN, PRR5,
WDR45B, ADAMTS7, GFRA3, UBE2A, WASHC4, ARHGEF3, PIP4K2B, KCNJ10, NPPB, ACBD4, FOXN3, CYTH4, TRIOBP, ACTR2, PVT1, CALCOCO1, YEATS2, ZNF205-AS1, RSPH6A, ASPH, KIF13A, NOCT, DIAPH2-AS1, VPS33A, PDE6D,
RAE1, MIS12, ZFYVE21, YWHAH-AS1, RGR, ITGB5, DRD4, OSBPL2, KAZN, N4BP1, TRADD, MED28, MAU2, CTNS, GRIA1, MYCT1, DOCK3, TMED9, CLTB, FKBP8, PABPC3, CCDC87, KCNAB1, PDE6B, ZNF562,
KCNMB2, DLGAP2, WDHD1, SNAI1, SH3BP5, PLEKHA8P1, ZNF221, CLDN6, OSBPL7, PPIAL4A, AGPAT2, ZNF440, TRIB1, ANGPT4, ANGPTL7, AHCYL1, ZER1, KLHL9, NCR2, MTMR9, TRIM31, ZNF335, NYX, NXPH4, IER3,
DDR1-DT, PHKB, CDKN1A, RAB13, IL36A, LCN1, MTAP, RPL13P5, C1RL, ACAN, SLC26A1, GABRD, MYH13, MAMLD1, KRT38, ARNT, CHD2, B9D1, CCDC9, RUNX1, LINC00588, LOC100505870, SPTBN1, ARMH3, SNTB2,
ART3, NGLY1, P2RX6, LMF2, GRP, ZC3H12A, ENTPD4, SLC2A6, DCAF4, VWA8, DUOX2, LGALS13, ABCC5, RNASE3, MINDY3, RIPK1, DDIT4, FBXW11, BLVRA, WARS2, TADA3, HIF1AN, DUSP4, RNF126P1, NSG1,
FBXL6, BTNL2, FCAR, GUCY2F, GABRQ, ELOVL5, CALD1, PDGFA, SQSTM1, CLDN16, DAXX, TMEM143, C22orf46P, MAPK7, RIC3, SIPA1L1, MYL7, TRPV5, RUBCN, SPTBN5, ADAMTS9, COL4A1, GSPT2, EIF4H, GRM3,
NCOA3, NKX2-5, KANSL3, INSIG2, MIP, ZC3H15, AMPH, PRLH, HTR1A, BRD4, C22orf31, RHBDF1, VPS13D, SIAH1, NFKBIA, GHRH, PITPNM1, ADAMTS20, CBLB, TOM1L2, GMEB2, HCN4, IL18BP, ESR2, MEP1B

Down-regulated or lower (300):
PSMC1, DDX23, UBE3A, ZKSCAN4, SRM, PIK3R4, PPM1A, TNIP3, TGS1, PSEN2, KIF2C, TIMM9, LSM7, PCCB, HLCS, KIF1A, TTI2, SMIM8, SUPT16H, UBA3, LSM12, SMAD4, NAA11, TROAP, TMEM184C,
CENPM, TCERG1, CARD9, SPHK2, CDC45, APPBP2, PODXL2, BIRC5, SLC11A2, CDC20, TEAD1, AKT1, TXNRD1, GPR18, TAF5, RPL34, MLL4, MAN1A2, HMGXB4, XPA, INSL4, UBR4, SLC9A8, SMARCD2, AGPAT3,
LYPLA2P1, NUDCD3, CDK1, C1orf35, PRPF31, BAD, ANP32CP, IDH3B, ASMT, RPL13A, NOL6, AIRIM, SUZ12, ABCF3, CCDC106, IQCE, HDGFL3, TERT, PRDM9, PKMYT1, DHODH, IFNA10, GIGYF2, RPL14, TFAM,
MSH6, COPS7B, ZNF507, WSCD1, ZNF318, PPP2R2D, CHTOP, PGP, KCTD7, MAP2K6, LRP8, AUNIP, ACAP2, INF2, COX5A, SLC8A1, AMPD2, CLPX, PLCE1, TAF1A, CDC25B, BTRC, FKBP15, ZNF35, EEF1A1,
THAP10, NRTN, LDHB, HMGA1, LFNG, ZBTB14, IPO5, HSPBP1, PSMD3, MPL, TCF25, GINS3, CSPP1, SPR, ZWINT, HRH3, KAT6A, CPT2, KLF1, GPX5, SETD2, LARS2, PLOD2, MYH2, TSFM,
P2RX3, RPS27A, CCNB2, RNLS, KCNA3, HCK, NDUFS4, CKM, GCA, ZC2HC1C, PF4V1, MARCO, RPL27, SOX13, ATXN7, RAD51D, CHAF1A, TMEM80, ATF7, ARMCX2, EEF1G, SLC19A1, FBXO22, NIPSNAP1, EEF1B2,
WWP2, TMEM97, PPIA, PSMA3, HCFC1, XPO6, CYLC1, SAFB, WDR41, STAB2, ANKHD1, KCND3, HBBP1, H4C4, KIDINS220, TSSC4, PTCD3, POLD1, MTMR6, TMEM242, RPS18, ARFIP2, DGCR6L, ERCC8, CD40,
GPR27, TRMT61A, ZNF135, TRIM26, ARHGAP15, GYPE, MTF1, SLC5A4, COX8A, WRNIP1, RWDD2A, GALK2, MECR, RIOK2, PMS2P3, SART3, VPS28, ZNF767P, PLA2G15, E2F1, RPS19, NUBPL, ANKS1B, CDK4, TRAP1,
CLUHP3, TMEM164, RNF40, ZNF282, MTOR, LRRC37A3, TIMM22, CCNB1, ENOPH1, LOC100129250, TUBB1, ADARB1, STOML2, NCAPD3, TUBA8, CIRBP, COLEC10, KRT37, CDK13, SETDB1, GTF2F1, AKIRIN2-AS1, ATP6V0A2, RPUSD2, TMLHE,
EXOG, DHX30, AP1B1, MCM10, SNRNP35, AHCTF1, TSR3, SAGE1, AAAS, OBI1, KIF5B, SIRPB1, CSTF1, ST20, KIFC1, RRP1B, NUP85, CPSF6, TIMM44, SLC28A2, ZFAND5, OR2H2, QTRT2, NKAPD1, MRTO4,
ATP5F1D, GSPT1, NSFL1C, DDI2, SERPINB10, PGAP6, ANTXR1, PDE10A, TCTN1, LCP2, ZNF696, ATP6V0D1, SACM1L, GCAT, ZNF629, PRRC2A, MIEF1, PTPN3, TDRD3, CAMKMT, SIRT5, TNFSF11, SLC9A1, SCAP, PCNX4,
MYO19, RCC1L, SMC4, RASA1, RPL23A, THOP1, RPL23, GFPT2, GSTCD, RAD54L2, FAAP100, MYOZ3, CTSL, PPP2R5E, NUDT18, PTDSS2, CD207, RPL7A, TOMM70, ALG13, TIMELESS, TNNT2, SDHB, ANAPC1, ZSCAN12
